Gene set: CPC010 HA1E 6H-hy-10161-10.0
Species: Homo sapiens
Database: Enrichr library LINCS L1000 Chem Pert
Set type: genes differentially expressed after treatment with a drug or compound
Resource: https://clue.io/

Up-regulated or higher (27):
ALOX5AP ANKRA2 ANKRD27 APIP BEX4 CASP1 CGREF1 CH25H CHIC2 CLCN7 COPS7B DPT ELK1 HROB IGHM IQGAP1 ITGA4 KLHL26 NOTCH1 OXA1L PPP2R3B PPP2R3C RPN1 SNCA WASF3
XK ZNF492

Down-regulated or lower (65):
- ABCA1 (ATP binding cassette subfamily A member 1)
- ABCA5 (ATP binding cassette subfamily A member 5)
- ABCA6 (ATP binding cassette subfamily A member 6)
- ABCC5 (ATP binding cassette subfamily C member 5)
- ACAA2 (acetyl-CoA acyltransferase 2)
- ACSBG1 (acyl-CoA synthetase bubblegum family member 1)
- ADM (adrenomedullin)
- ALDH3B1 (aldehyde dehydrogenase 3 family member B1)
- ALDOB (aldolase, fructose-bisphosphate B)
- AP1M2 (adaptor related protein complex 1 subunit mu 2)
- AQP7 (aquaporin 7)
- ARL4A (ARF like GTPase 4A)
- ASIC2 (acid sensing ion channel subunit 2)
- ASMTL (acetylserotonin O-methyltransferase like)
- ATP2C1 (ATPase secretory pathway Ca2+ transporting 1)
- ATXN2L (ataxin 2 like)
- B3GALT1 (beta-1,3-galactosyltransferase 1)
- BAHCC1 (BAH domain and coiled-coil containing 1)
- BCAT1 (branched chain amino acid transaminase 1)
- BHLHE40 (basic helix-loop-helix family member e40)
- BMAL1 (basic helix-loop-helix ARNT like 1)
- BNC2 (basonuclin zinc finger protein 2)
- CA4 (carbonic anhydrase 4)
- CARMIL1 (capping protein regulator and myosin 1 linker 1)
- CCL19 (C-C motif chemokine ligand 19)
- CCL5 (C-C motif chemokine ligand 5)
- CCNB1 (cyclin B1)
- CCR9 (C-C motif chemokine receptor 9)
- CDC40 (cell division cycle 40)
- CDC42EP4 (CDC42 effector protein 4)
- CENPS (centromere protein S)
- CHMP1B (charged multivesicular body protein 1B)
- CHP2 (calcineurin like EF-hand protein 2)
- CLN8 (CLN8 transmembrane ER and ERGIC protein)
- CNPY2 (canopy FGF signaling regulator 2)
- COL4A3 (collagen type IV alpha 3 chain)
- CRTC3 (CREB regulated transcription coactivator 3)
- DOCK5 (dedicator of cytokinesis 5)
- EFHD1 (EF-hand domain family member D1)
- EHMT1 (euchromatic histone lysine methyltransferase 1)
- EIF1AX (eukaryotic translation initiation factor 1A X-linked)
- FCGR2C (Fc gamma receptor IIc (gene/pseudogene))
- FMO2 (flavin containing dimethylaniline monoxygenase 2)
- H2BC8 (H2B clustered histone 8)
- HCN2 (hyperpolarization activated cyclic nucleotide gated potassium and sodium channel 2)
- HDAC6 (histone deacetylase 6)
- HEBP1 (heme binding protein 1)
- HLA-DMA (major histocompatibility complex, class II, DM alpha)
- HLTF (helicase like transcription factor)
- HSPA1A (heat shock protein family A (Hsp70) member 1A)
- LINC01565 (long independently transcribed non-coding RNA 1565)
- LY6E (lymphocyte antigen 6 family member E)
- MISP (mitotic spindle positioning)
- MYBL2 (MYB proto-oncogene like 2)
- NUP62 (nucleoporin 62)
- PHKG2 (phosphorylase kinase catalytic subunit gamma 2)
- RUSF1 (RUS family member 1)
- RUVBL1 (RuvB like AAA ATPase 1)
- SH3BP5 (SH3 domain binding protein 5)
- SMNDC1 (survival motor neuron domain containing 1)
- STK38 (serine/threonine kinase 38)
- TOX4 (TOX high mobility group box family member 4)
- ZNF10 (zinc finger protein 10)
- ZNF451 (zinc finger protein 451)
- ZNF862 (zinc finger protein 862)
